Organism: Homo sapiens
Source: BioGRID ORCS
Library: Avana (CRISPRn, knockout, Cas9)
Format: Pool, negative selection
Genes scored: 17670
Analysis: CERES
Hit criterion: Score.2 (FDR) < 0.05
Study: Meyers RM (2017), PMID 29083409

Hits (1962):
RAN, POLR2L, AIRIM, MYC, EEF2, RRM2, RPL37, TXNL4A, BUB3, SS18L2, FAU, PSMB3, DPAGT1, RPL12, WDR82, SNRPD1, PRPF19, DDB1, SARS1, PSMD7, CCT3, SNRNP200, RPL11, CDC45, KIF11,
DBR1, NCBP2, RPL23, CCT4, RNPC3, CDC123, RPS13, FARSB, PSMB6, UTP4, WDR43, RUVBL1, RACK1, TRMT112, PSMA6, RPS11, SF3B4, RPP21, GINS2, COPB1, ATP6V1B2, RPL10A, LRR1, SRSF2, SNRPB,
POLR2I, CDCA8, LUC7L3, ATP6V0C, PCNA, PAFAH1B1, PRELID1, SNRPF, RPL4, RPS29, PSMA3, PPWD1, NIP7, CHAF1B, CDK7, SF3A1, NCAPG, WEE1, TBC1D3C, RPS9, TIMM10, SNRPD2, CDK1, DONSON, KPNB1,
RFC2, PFDN2, ZPR1, ETF1, LSM2, POLR3A, DDX49, TUBB, RFC3, RPLP2, TCP1, NUDT21, SDE2, SNRPA1, MASTL, VHL, POLR1C, MAD2L2, SYS1, PSMB4, PRPF38B, ANKLE2, RPS20, PSMA5, COPG1,
POP5, HNRNPK, RPLP0, CDC27, MIS18A, THAP1, CRCP, VPS25, RPS25, ARMC7, GSPT1, ESPL1, RPL27A, PHF5A, NEDD1, RPA2, DUT, RPL9, PRPF8, PCBP1, UBL5, CDC16, NUP43, RPS19, ZNHIT2,
CDC20, PSMA1, EIF3G, PDCD2, SF1, RPS15A, EIF2S1, PDCD11, PLK1, SRSF7, SRBD1, PRPF38A, PSMD14, SBDS, PRPF31, SNRPE, FBL, POLR3K, SAE1, CDC5L, ARL2, RUVBL2, POLR2J, DAD1, POLR2A,
CPSF4, ZMAT2, EIF3F, TARS1, MAK16, PRMT5, PSMD4, DHX37, SPC24, H3C15, ATP6V1F, RRM1, RBM8A, SUPT6H, WDR74, RPL18, RPL8, RAD9A, AARS1, CHMP6, NELFB, WDR77, NUS1, BUD31, YJU2,
SNAPC5, TRIAP1, YARS1, BIRC5, TINF2, KIF18A, NOL10, RPS6, PELP1, SNRNP25, SCAP, PDRG1, YRDC, GEMIN5, HSPE1, ANAPC4, RSL24D1, ELOB, ATP6V0B, SNAPC1, PSMB5, SSU72, RPL24, SMU1, HNRNPH1,
RPAIN, MED30, SFPQ, RPL27, PRC1, PUF60, VMA22, CDC23, RBM25, DHX8, LONP1, PPP2R1A, ACTR1A, POLR2D, CHMP2A, RBM22, HAUS1, LETM1, PPP1R15B, COPS6, CPSF1, RPS16, UTP15, MED11, POLR2C,
GINS1, TAF1C, VARS1, CHEK1, BRF2, ATP2A2, PRPF6, SRP14, SF3B3, EIF4A1, POLE2, RPS3, ERH, COPA, LYRM4, POLR2B, CTCF, MTOR, PSMG4, OSGEP, WDR75, DTL, NARS1, TIMELESS, POLR3H,
RNGTT, KARS1, HYOU1, INCENP, INTS11, ALDOA, TRAPPC4, CIAO3, CIAO1, U2AF2, DHX15, LSM7, TSR1, RPL32, KTI12, WBP11, SF3B5, TTC27, SEC61A1, DNAJC17, RPL19, RPA1, DHDDS, AFG2B, RPL3,
THOC7, WDR18, RPL17, RPS27A, TAMM41, INTS3, QARS1, FDXR, RPP40, RAE1, USP5, NDC80, ALG2, RCC1, UBTF, POLR2E, SCFD1, DDX55, CFLAR, TUBGCP2, COPB2, NOP9, EIF3A, HINFP, EIF3B,
IMP3, CHORDC1, NOP2, ANAPC11, TRAPPC8, DPH3, SF3B1, OIP5, DDX56, XPO1, DDX10, SOD1, ZNF207, MAT2A, PWP2, EIF1AD, MRTO4, HAUS5, RPS8, CHMP4B, PGD, NHLRC2, RPL31, PSMC3, TRAPPC1,
LTO1, DHX33, TBC1D3H, BUD23, XRCC6, TBCB, RPL14, NOC4L, MMS22L, GUK1, RPL15, HSPA5, MED8, ZBTB11, SAP30BP, PELO, ARIH1, DYNLRB1, ATP6V1A, ACTR2, ELP5, TUT1, DDX41, EIF4A3, POLD3,
AURKB, RAB18, IMP4, TOP2A, RPS24, EXOSC6, PABPN1, RMP64, SNU13, CNIH4, CFAP298, HDAC3, NAA50, MCM5, EXOSC8, RPL7A, MLST8, SF3A2, POLR1A, WDR1, CLNS1A, NFS1, NEDD8, CENPN, SON,
CENPK, SAP18, RABGGTA, VCP, CARS1, DDX54, PSMA7, PMPCA, KIF23, NOP56, NUP85, EIF3M, MNAT1, METTL16, ORC6, VPS51, GPN3, RPL13, SNAPC2, EIF6, CCNA2, HEATR1, USP36, RABGGTB, AK6,
EIF3D, EIF3I, MED6, WDHD1, SNW1, NCBP1, FCF1, ECT2, CPSF3, UBE2N, U2AF1, TOMM40, WDR5, XAB2, EMC3, PPP1R12A, MTBP, EIF2B2, KRR1, NSF, RACGAP1, HSD17B12, CDT1, INTS9, SMARCB1,
PRMT1, EP400, SNRNP27, DYNC1H1, NUP93, TPI1, DCTN5, URB1, THOC3, GPN1, RPS3A, TONSL, TOP3A, PAXBP1, RPS14, RPL5, MDN1, CDC42, FERMT2, CHMP5, UFD1, HNRNPU, PAK1IP1, RPL36, SEC13,
POLR3B, EIF5, IPO9, PSMD6, BUB1B, POLD1, NAPG, RPS28, SSRP1, EIF3CL, MTREX, PSMG3, SNRPG, MCM2, GPN2, PKM, CCDC86, PHB1, UBR4, RPN1, PPA1, NBAS, SPOUT1, CHD4, PCBP2,
FNTB, CIAO2B, NOP16, CINP, THOC1, PMPCB, TRAPPC3, TRNT1, CCNH, GRB2, RPS18, PTPMT1, MVK, PRIM1, CDIPT, MCM7, RRP12, H2BC11, BANF1, MARS1, KCTD10, RBM39, SLC39A7, ALG1, HSPA9,
SF3B2, NOC3L, ATP6V1G1, SEH1L, ANAPC2, DTYMK, CCT2, CACTIN, GRPEL1, TAF5, DNAAF10, UTP20, RBM48, TRAIP, TNPO3, YKT6, PSMA4, RPS17, NACA, CDC7, RPL37A, ELP1, GEMIN6, HNRNPC, HSPD1,
ILF3, VPS41, ELP3, ACTL6A, CAPZB, CSNK2B, STX18, PTPN23, PSMC6, RBBP6, POLR2G, LSM8, RPL38, ARF4, SNUPN, RPL26, SRSF3, PSMA2, EIF2B3, UTP3, TUBG1, CEBPZ, ZNF830, KANSL3, WARS1,
RPL35, POLE, PSMD3, RPS2, RRS1, PSMB2, GAPDH, PHB2, SART3, ELL, PMF1, CCND3, FBXO5, RPAP1, TOPBP1, UTP18, KCMF1, SRSF1, RBM14, LSG1, HNRNPM, SNRNP70, ECD, PSMD13, RNMT,
ELP6, TERF2, CLP1, EEF1A1, BCL2L1, DHPS, CCT5, SMC4, CDK9, CLTC, DDX24, AFG3L2, PPP1R2, INTS5, NOL9, COPZ1, RANGAP1, EXOSC4, TBL3, EXOSC2, CENATAC, CTDP1, CDK11A, DDX42, RPS5,
MSTO1, TMEM258, SPC25, RPL23A, GTF3A, HYPK, NAT10, EIF2B4, IARS1, NUTF2, NUP133, NUP160, RAB6A, NCAPD3, SMC2, MED17, DDX11, BANP, GFER, RBBP4, RFT1, PFDN6, NXF1, NOP58, CSTF3,
SACM1L, ALG11, GGPS1, VPS13D, KRI1, NIFK, POLR1H, PAM16, WDR7, NPLOC4, TBCA, IARS2, UFM1, TOMM22, SUPT5H, ISY1, HMGCS1, FMC1-LUC7L2, NOB1, SART1, SRSF11, TAF6, PPP1R8, SRP54, PCF11,
DCTN6, COPE, RPL18A, CWC22, ARCN1, NOL6, CENPW, EXOSC10, ILF2, DHX36, TRRAP, WDR55, SF3A3, CDCA5, COG3, GRWD1, PPP4C, CHERP, GTF2B, CENPA, RBX1, RPS15, FOXD4, NRDE2, WDR3,
BRIX1, MVD, NLE1, RPRD1B, CKAP5, TAF7, ZNHIT3, TMED2, SNRNP35, RFC5, PRPF3, SRFBP1, RSL1D1, TXN, DERL2, GINS3, PSMC5, SNAPC3, NPAT, EEF1G, MMS19, BRD4, MED26, ANAPC15, GTF2A2,
FAM86B1, TMED7, NDOR1, ROMO1, CHAF1A, NUP88, NAPA, UBA2, RPS12, MYBBP1A, PRPF40A, PFDN1, XRN2, METTL14, URM1, INTS1, SMG1, GPS1, ZNF559, CUL1, SETD1A, SMN2, FXN, TICRR, ISCU,
RPS23, RBBP8, EPRS1, RIOK1, ELP2, HAUS3, SENP6, SBNO1, TTI1, AFG2A, LAMTOR2, CUL2, SNRPD3, DMAP1, KIN, PKMYT1, ST20-MTHFS, NSMCE1, NMD3, CCDC59, NOP14, NHP2, SRRM1, CHCHD4, BOP1,
RTCB, POTEG, MIS18BP1, SNRPC, SYMPK, CDC6, ENO1, CPSF2, RPP30, TPR, ZBTB35, CRNKL1, TTI2, SLC7A6OS, FASN, DDX23, METTL3, IPO13, MFAP1, FARSA, DDOST, EMC7, TTC4, EIF3E, PFN1,
MPHOSPH10, EFTUD2, ZMAT5, SGO1, IPO7, NAA15, CMTR1, BORA, COPS4, ANAPC1, TFIP11, IK, VPS33A, ACTR10, PES1, RPS7, LSM3, WDR46, POLR1E, CTR9, COPS5, RRP1, WDR12, HARS1, NOP10,
RRN3, ABCF1, CNOT3, SNIP1, ATF4, KAT8, INTS4, VWA1, DARS1, YEATS4, PSMB1, INTS7, TUBGCP6, NOTCH2NLA, H2BC4, ARGLU1, RPA3, TAF1D, CSE1L, NSMCE3, DYNC1I2, GMPPB, PNKP, TUBA1C, NUF2,
EGLN1, RRP15, RPL7, NR2C2AP, NUP205, GINS4, NAE1, GET3, DNM1L, CIAPIN1, AHCTF1, UBC, RBBP5, GET4, C19orf53, EEF2KMT, DDX51, GMNN, DIS3, RPP14, TPT1, CTU2, RIC1, TIMM44, MED22,
NFE2L2, NUP98, PPIL4, EBNA1BP2, GNL2, H2AC20, YARS2, H2AX, RPN2, CDC37, RPL6, TOMM20, PPP6C, SOD2, U2SURP, CSTF1, ALYREF, HSPE1-MOB4, BUD13, TUBGCP4, ERCC2, ZFC3H1, GTF3C6, TBC1D20, TEN1,
NVL, CHMP3, EMC1, GNB1L, TRAPPC11, RPTOR, MCM4, ZC3H18, SLU7, PPA2, NOL7, AURKA, STX5, POLR2K, RAD21, RIOK2, EIF2B1, TAF10, GTPBP4, ANAPC5, ALG14, PSMD11, TSEN34, TSEN54, LAMTOR3,
PSMD2, SHQ1, DDX47, RBM17, NSA2, DDX18, VMP1, TANGO6, RPL28, POLR3D, TOE1, EAF1, TAF1B, MCM3, SPCS2, XRCC3, RBM28, PPAN, KDM8, CCNB1, DNM2, TRAPPC5, ANAPC13, PDAP1, NCR2,
CPSF6, XPO5, SPCS3, LARP1, SRP19, C3orf38, FIP1L1, ZC3H8, MRGBP, PMVK, TSG101, RNPS1, WWTR1, PPP1R11, RMI1, UBE2L3, POLR3C, RAD51, UBE2I, ESF1, PPP1R7, CWF19L2, RPL17-C18orf32, PYROXD1, GTF2E1,
ZFP36L1, EIF5A, PPP1R10, CCT8, SMG6, RPAP2, HEMK2, HJURP, DNAJA3, PRELID3B, MBTPS1, HAUS8, AQR, YPEL5, SUPT16H, GTF2A1, TBCC, NELFA, HMGCR, MRPL4, COPS3, AKIRIN2, HECTD1, ZBTB17, SNAPC4,
PCID2, THOC5, POLA2, MOCS3, SLC35B1, MCM6, YY1, SRF, SRCAP, TUBGCP3, KANSL2, PTPA, UBA3, GDI2, NMT1, TMA16, GTF2H4, NUP62, UPF2, BMS1, ATR, MRPL57, PREB, DOLK, POLR1B,
DCLRE1B, CDK6, DCTN2, USE1, SMNDC1, PDCD5, TYMS, SEM1, RPLP1, VPS28, NUBP2, SMG5, SUGP1, RTF2, NFYC, VMA12, VPS54, GARS1, UBE2S, HIRA, DPH2, CMPK1, ABCE1, COG1, ACTR8,
RBM19, NUP155, PABPC1, TARDBP, RAD17, RPL34, HAUS4, PSMC2, THG1L, MRPL21, RAD51C, KAT5, PSMD1, SNF8, HAMP, LSM6, EXOSC5, RRAGA, EIF4G2, GOSR2, H2AC12, BRF1, ATL2, TAF8, WDR24,
HAUS6, CTNNBL1, ELAC2, SRSF10, CRKL, LARS1, TUBA1B, BLTP2, SKA3, GNL3, SLC35B2, NUBP1, PSMB7, DDX59, TBCD, NRF1, SRP72, UBE2G2, TUBGCP5, KRTAP5-7, GEMIN7, RPSA, URI1, SNRNP40, ADAT2,
NBPF11, NUP54, DPH6, UPF1, UBE2C, FTSJ3, SCYL1, HNRNPL, PAF1, CHCHD1, TELO2, TIMM29, CDAN1, STN1, CFDP1, RPS27, POLR1F, GALP, FEN1, CENPH, NUDC, ORC1, RICTOR, GOLGA6A, GLMN,
GET1, DNAJC11, DOHH, PGS1, FNTA, HGS, SYF2, CFD, AASDHPPT, NCAPD2, DHFR, GBF1, LSM4, WDR70, DDX21, RPE, SKIC8, PI4KA, TPX2, RNF168, RBM42, USPL1, UCHL5, ACTB, YBX1,
PPRC1, CENPT, RRP7A, UBA5, CHMP7, DHX16, DDX20, MARS2, EIF4E, ACACA, BARD1, DNLZ, GTF2E2, STRAP, ZNF574, OSTC, PRPF4, NAA25, DDX6, ZW10, EFL1, NAA20, ATP6V1E1, MCM3AP, SDHD,
PPIE, PRDM10, DYNLL1, PIK3C3, ESS2, WDR26, RGPD6, OXSM, RAD51D, DDX27, PGAM1, OST4, ATP6V1D, VPS18, SFSWAP, ZNG1B, SEC61G, EPN3, PWP1, RPF1, ANKRD49, GEMIN4, SCD, SF3B6, CCNK,
SPTSSA, DENR, CHTF18, COG4, UTP11, TLN1, NOL11, MRPL10, METAP1, NUP214, CDC73, UTP25, PDCL, PTK2, PSMC1, EXOSC1, TXNL4B, VRK1, DPM1, H2BC6, RMND5A, EXOC3, MRPL49, EWSR1, MCMBP,
NFRKB, TMEM240, PLRG1, C19orf25, SMC6, VIRMA, REV3L, TUBB8, KLC2, DNAJC8, TTF2, FBXW11, MAX, H2BC13, SMC3, ZNF335, DSN1, NSL1, ICE1, NKAPD1, INO80, TFEB, NDUFAB1, DPY19L2, CSNK1A1,
WNK1, PDPK1, NPIPA1, POLR2H, NBPF15, DPH1, PSMD8, GTF3C2, PTBP1, ARFRP1, ACTR6, MED18, TRMT5, H3C13, SNRPA, NCAPG2, GTF2H1, BYSL, FOXP4, NOL8, USP7, TACC3, PDS5A, COPS8, POLR3F,
RAB7A, DIMT1, DHX9, ATP1A1, MAD2L1, AP2M1, MRPL53, PNN, PLA2G10, ATP6V0E1, EIF3H, RBMXL1, DPH5, UFL1, AP2S1, STARD7, PIK3CA, CNOT1, PPP1CB, PRKRIP1, UNC50, KIF20A, DR1, TEX10, UBE2M,
GGTLC2, MED9, MYH9, RMI2, FAM32A, DNAJC9, RHOA, PAK2, PLK4, BRCA1, SRP9, PSMG2, IPO11, SNRNP48, TP53RK, PSMD12, BCLAF1, GTF3C1, RSAD1, MEPCE, FGF10, RUMY2, PAX8, LIN9, LSM11,
EIF4G1, FRS3, ACTR5, E4F1, NOL12, MOG, RBAK-RBAKDN, TBL1XR1, WTAP, RPL7L1, CCT7, XRCC5, GPHRA, TSFM, USP8, GTF2F2, ALG1L1P, SEC62, NAF1, LRRC37A3, PI4KB, ZNF382, DCTN3, SEC61B, H2AC13,
TTK, EXOSC7, BIRC6, NFYB, FNBP4, ZNF254, AQP7, TTC1, RINT1, CCDC174, ERCC3, SRPRA, DDX19A, URB2, EXOSC3, STK11, POLR3E, JUN, MED28, GJA3, POP7, PCYT1A, THAP11, WDR25, GANAB,
TMED10, UBAP1, PPIL2, POLR2F, SPDL1, FOSL1, SKP1, LTV1, HEATR3, DICER1, SEPSECS, THAP12, NOPCHAP1, MRPL33, ZCRB1, GAR1, BAP1, RPS19BP1, TGS1, SRP68, ERMP1, ZNG1E, CRLS1, SYVN1, CHTF8,
DOLPP1, SASS6, RTRAF, TSEN2, PDCD7, ZNG1C, CFAP20, BDP1, OR1J1, TIMM22, PTPN11, OTOP1, RHOQ, NCAPH2, KDM2A, GTF2H2C, RGP1, NOM1, ARPC4, H3-3A, POLQ, METAP2, HSCB, UBR5, VPS29,
ARRB1, OSBP, LCE1C, MST1, CCT6A, ACIN1, ASB4, MAEA, GSTT2B, C1QTNF4, BUB1, FAM25G, RANBP2, YJU2B, DDX1, ZNF492, ZNF407, RRP9, ARPC3, TOP1, PSME1, RAB1B, FLII, ATP5F1D, RPS21,
DPM2, PABIR1, TBCE, YTHDC1, RNF40, CEP192, NCAPH, CENPE, DROSHA, HEATR6, MED4, PRRC2A, GLE1, MRPS10, ARPC2, FOXK1, TSPYL5, KRABD5, BCAR1, PKN2, DBF4, MRPL27, DDX5, ELP4, SRRT,
TIPIN, INTS2, H2BC18, RPAP3, CACNB3, WAC, COG2, MRPS34, SRPRB, ELOA3BP, XRN1, NUMA1, METTL1, TIMM13, HARS2, AAMP, CEP43, GABPB1, WRAP53, EFR3A, NRBP1, VPS35, LENG8, NUP107, GPI,
RPF2, RPL13A, SDAD1, GGNBP2, INTS10, AATF, ALG9, SUPV3L1, OR5K2, PPIH, CMIP, NDC1, PPIA, H2BC14, EIF3J, DAZAP1, DCPS, BCAS2, PHAX, MRPL43, LIN54, TKT, POLD2, SEC16A, INTS13,
PDCD6, COG7, EIF1, PFDN4, GCN1, TRA2B, C9orf78, DPY30, SRRM2, POP1, COX5A, NPB, ING3, CEP131, ZNF676, TPRKB, SURF6, ZNF236, DPM3, PNPT1, FBXO42, PRKAR1A, MRPL34, KRTAP4-2, CASC3,
H2AC4, ZC3H13, CCNL2, TMEM41B, SLC2A1, MZT1, FNDC10, PPARGC1B, DNM1, PYM1, KRTAP5-9, FGFR1, TIMCC, DLG1, PTCD3, ANKRD11, TARS2, PIK3R4, NUCLEOLIN, MED21, ZNHIT6, NBPF3, PNO1, KIF2C, EMC6,
PPP1CA, TOR2A, HUS1, RFC4, COX17, GABPA, GAK, EXOSC9, ALG12, COX7C, PDCD6IP, AURKAIP1, SARNP, MRPL39, TFRC, NOP53, IFITM3, FOXM1, UBE2H, MRPS5, NUDT4, PRPF18, ORC5, CTPS1, KANSL1,
ARHGAP1, CIT, EXOC1, DDN, TRMT61A, TBP, LAMTOR4, OR4F4, XRCC1, MSL1, BRCA2, GOLGA8K, CHMP1A, KIF14, NUP153, CCDC85B, ITGAV, ABT1, ARMC6, TRIP11, VPS72, ARF1, MRE11, PARN, FAF2,
CDC40, ALG5, KPNA6, RAB3GAP1, RNF8, PFDN5, OR2T3, FDPS, RHEB, SMUG1, INTS6, NAA30, MRPL54, MRPL12, SAMD4B, RAD1, IPO5, POT1, SEC23IP, APC, EIF2B5, RPL41, MEAF6, RCL1, YAE1,
TMEM278, UQCRH, DNTTIP2, CYP2A13, OR11H1, MRPL38, SDC1, PRICKLE4, SLBP, POC1A, HSP90B1, ZCCHC9, ZNF622, INO80B, PRCC, ZNF468, ZNF317, RANBP3, KATNB1, CTU1, SERBP1, GTF3C5, TIMM9, JUNB, DNMT1,
ILK, H4C12, ASF1B, PRKCSH, MRPS9, RBSN, STRN, CXXC1, ISCA2, PISD, CHD1, OR2T5, ATP5MF, BRD8, GON4L, ZNF442, POP4, SUDS3, NELFE, ARL8B, POU5F1B, DDX52, EDC4, COPS2, ADAT3,
ACTR3, TMEM52, H2AC18, PPP6R3, NPM3, MRPL16, RARS2, ARMC5, MRPS23, SP2, COG8, EMC4, PC, HNRNPCL1, PGLS, STT3B, NOLC1, HEXIM1, TFDP1, ESPN, TMEM167A, ANKRD20A2P, TBC1D3B, ASF1A, CENPC,
ATP5F1B, TRAPPC2L, TRIM49C, CTC1, PPIL1, SLC25A26, MIS12, KCNK17, CCND1, CCDC6, ATP6V0D1, TREM2, C1QBP, UTP23, TNPO1, MED7, UBE2D3, DCTN1, CLSPN, GTF2H3, LRPPRC, PLEKHN1, UBE4B, COASY, INPP5K,
ZNF253, ZEB1, PSMC4, RBM4, LTB4R2, WBP1, QKI, WDR4, RPP38, LINC03124, GTF2H2, PSD4, XYLT2, ST20, TNNT2, HNRNPA2B1, TIPRL, MBD3L2, KLF16, UBA52, LRRC37B, DNAJA1, JAZF1, MGAT1, MRPL36,
RARS1, GADD45GIP1, MTPAP, RAC3, NDUFA11, CORO7-PAM16, PAPOLA, TRAPPC13, ISYNA1, PALM, PPP4R3A, INTS8, CDC26, HOXD13, PXN, MRPL20, CD2BP2, WDR89, MTA2, VPS39, INS, GTF3C4, KAT7, HNRNPF, TAF1A,
DIDO1, UNC45A, NCOR2, OR7A10, TIMM8B, YEATS2, MRPS11, MFN2, H2BC10, TRIR, MICOS10, TICAM2, ELOVL1, NAGLU, NPEPPS, LIN52, CWC27, MAGOH, 729574, POLRMT, TEFM, SIGLEC14, SIVA1, TLCD1, TFB2M,
TECR, RSRC2, ORC4, ACLY, PCNX3, ATMIN, PPP4R2, OR7D4, FSAF1, USP10, PRAMEF6, HSD11B1L, WBP4, SLC33A1, ZNF763, SEC63, ITGB7, JTB, WDR83, FARS2, CYB561D2, RELA, WDR83OS, PARS2, MED31,
ASH2L, MRPL18, MRPS12, PPY, TMX2, TIAL1, SARS2, ABCG1, ZBTB7A, PPAN-P2RY11, OVCA2, BNIP1, ATRIP, LAMTOR1, BORCS8, HLA-C, EXOC8, PIGH, COG6, RAB3GAP2, RELB, SLC25A10, KCTD21, NOC2L, MRPS7,
TADA2A, NAA35, OR1D2, HROB, NDUFAF3, MCRS1, DEK, GATAD2A, NDUFS3, ESCO2, H2AC14, ARID2, SUGT1, SOS1, SETD2, POLR1G, REEP6, MIOS, MIB2, EPOP, ETFB, HOMER3, H2AC6, STON1-GTF2A1L, STIL,
AGAP6, ZNF143, USP19, METTL17, PPP2R3C, NCKAP1, POLG2, PPME1, FZR1, E2F6, PRORP, CIP2A, CAPS, ZNF506, VPS52, TERF1, RNF20, FAM174C, EIPR1, ANKRD36, EXOC2, RTTN, MBTD1, DRAP1, SLX9,
YJEFN3, ATP6V1C1, SAMM50, AHCYL1, RNASEH2A, HS6ST1, RBM33, NPIPB6, NPIPA5, DHX38, RAD54L, C19orf67, MRPS6, DSCC1, FBN3, TCERG1, ZNF816-ZNF321P, CCNL1, C8orf33, RPS10, HSF1, MRPS21, TUBA1A, BPTF, FAM86C1P,
C11orf68, MTRNR2L8, CENPS, RTF1, DRD5, CLASRP, CLK2, PDE4DIP, OLFML3, CDC42EP2, RAB11A, USH1G, UBALD1, PRP4K, QRICH1, MECR, TOMM6, ATP5MC1, OR4K1, GAB2, MSRB1, GEMIN2, HMGA1, TPP2, CBLL1,
ATP5ME, MAPK14, UBA6, PGPEP1, SMC5, TAF12, ELAVL1, SIN3A, LOC7795, CNN2, MARCHF9, SNRPB2

Screen: Cell-essential genes in BFTC-909
To identify gene hits at an FDR < 0.05, ORCS estimated FDRs for the CERES Avana dataset using customized gold-standard positive and negative sets of genes. The custom positive set included genes essential in at least 90% of cell lines in both the CERES Avana dataset (PMID:29083409) and the 10 lines included in Bertomeu et al. (PMID:29038160). The custom negative set included genes essential in zero cell lines from one of the two datasets and in <=10% of the other dataset.
Cells: BFTC-909 (Cancer Cell Line)
Setup: Timecourse, 21 Days
Phenotype: cell proliferation
